Organism: Homo sapiens
Source: Harmonizome dataset Carcinogenome Chemical Perturbation Carcinogenicity Signatures
Set type: small molecule perturbation
Association: gene-small molecule perturbation associations by differential expression of gene following small molecule perturbation
Measurement: gene expression by L1000 assay

Increased expression (25):
- MYLK (myosin light chain kinase)
- ABCC5 (ATP binding cassette subfamily C member 5)
- PRR15L (proline rich 15 like)
- PNKP (polynucleotide kinase 3'-phosphatase)
- NUDT9 (nudix hydrolase 9)
- MAP7 (microtubule associated protein 7)
- STIMATE (STIM activating enhancer)
- VPS28 (VPS28 subunit of ESCRT-I)
- DYNLT3 (dynein light chain Tctex-type 3)
- RRAGA (Ras related GTP binding A)
- CBR3 (carbonyl reductase 3)
- PPP1R13B (protein phosphatase 1 regulatory subunit 13B)
- NOSIP (nitric oxide synthase interacting protein)
- ABHD6 (abhydrolase domain containing 6, acylglycerol lipase)
- TIAM1 (TIAM Rac1 associated GEF 1)
- DENND2D (DENN domain containing 2D)
- SMARCD2 (SWI/SNF related BAF chromatin remodeling complex subunit D2)
- CDC45 (cell division cycle 45)
- CRTAP (cartilage associated protein)
- UGDH (UDP-glucose 6-dehydrogenase)
- CEACAM5 (CEA cell adhesion molecule 5)
- GNAI1 (G protein subunit alpha i1)
- PIH1D1 (PIH1 domain containing 1)
- GPATCH8 (G-patch domain containing 8)
- EVL (Enah/Vasp-like)

Decreased expression (14):
PCNA, TLR4, IARS2, RGS2, DDX3Y, RAI14, EDN1, EGF, BUB1B, DNMT1, CCNB2, COG7, ZNF274, NEUROG1

Gene set: CRCGN014_HEPG2_24H:P12
methoxychlor 20.25 um perturbation at 24 h in HEPG2 (Carcinogenome)
